Organism: Homo sapiens
Source: Enrichr library RNA-Seq Disease Gene and Drug Signatures from GEO
Set type: genes differentially expressed between conditions of a GEO RNA-seq study
Resource: http://www.ncbi.nlm.nih.gov/geo/

Up-regulated or higher (498):
MRPL49 FYN KANSL2 TUBA1C CYSTM1 RPL39 CEBPZ AHR CCL5 TAF7 NOP58 PRDX1 CCNH RHOH THAP2 PPIA FRMD4B CHP1 PPP2R1A USP36 CWC25 LPXN RPL41 PMAIP1 DYNLT1
IL21R IVNS1ABP CD96 PCGF5 HSPH1 TSPYL2 BZW1 EIF3C MTHFD2 TNFRSF9 RPS14 ALDOA STT3A RPL9 CD2 CLDND1 RPS5 ZFAND2A TMEM222 RPS26 GTPBP4 P2RY10 MAPK1IP1L BIRC3 HSPA1B
BUD23 OTUB1 NDUFB8 STAT4 CNOT6L PCNP CTR9 PSMA1 SRGN RPL10 DNAJB6 RPS29 CHD2 DCP1A RPL9P8 HNRNPF OAZ1 PRNP RBM3 GEM AP2M1 SERPINB9 PSME3 GSTP1 RPL35
NDUFV2 DUSP11 PSMB4 PSMB1 SNRPG CD74 RPL21 LEPROTL1 RPL36 SEC23B CCT7 RBM22 MAT2A CDV3 TRMT10C KCTD20 SLC25A19 SF3A3 SUPT5H CACYBP RPS7 CAST HSPA8 CLEC2D DNTTIP2
EIF3D CMSS1 HSPD1 RNF168 ATF4 NTMT1 TNFAIP8 CNIH1 NDUFA13 RPS13 ILF2 SDCBP RPS9 RPL26 NOP16 STAT5A TOMM5 POLR1H SF3B2 BCAS2 GBP2 RPL15 POLR3E CNBP NGDN
CCR6 HNRNPK CD59 OASL POLB DDX39A S100A11 COX6A1 PSMD13 RPL18 RPL36AL RPS10 RPS6 STK17B HSP90AB1 PIK3R1 GPR171 MATR3 RPS27 CD53 GPR183 PDE4B DDX47 PDCL3 TAGLN2
FASLG RIOK1 AC004057 TAF9 OSTC PKM HIF1A PSMC2 ANXA1 BPGM ATP6V0E1 NOP10 FAM107B UFM1 GRPEL1 RPL29 RPS27A CBX6 RAN G3BP2 IRF4 FLAD1 TIMM17A TRAF1 SERINC1
UBC PIGT RPL31 SERINC3 MYL6 TNFSF14 CDC123 RPS12 ARL6IP1 RPS25 WBP11 PGAP1 MORF4L1 RBM8A SNW1 RPL3 MTRNR2L1 CCNG1 IL22 CDKN1A FAAH2 DDB1 PSMA2 NDUFA6 ZNF165
TOX4 CLK1 UBE2N NR3C1 CSNK1A1 UBE2D3 MARS1 NARS1 CDC42 NABP1 MPZL3 RPL35A CD44 CCT8 PDCD4 ELOVL1 DDX27 TPI1 ATP6V1F MDH1 DDX21 SRP19 ABLIM1 MCL1 EEF1A1
TMEM208 REL CCT2 RABGEF1 RPL18A UBA52 RPL27A RPS28 CD48 GNL2 TUT7 CSF2 CAPZA1 RPL34 DYNLT3 HAX1 RP11-572P18 SNRPB SLAMF1 ELF1 CCT3 TMBIM1 RPLP2 RBM4 C19orf53
HSPA5 ANXA7 RPL12 EIF4E IK HLA-B PRELID3B RPL32 BCL2A1 UTP4 PLAUR VIM TRBC1 SYTL3 SATB1 LTA ERVK3-1 LITAF GAPDH ITM2A PLIN2 HSP90AA1 IL2RG RPLP1 CLEC2B
LDHA IMPDH2 PFDN5 NDUFS5 ZBTB43 TMEM43 UBB HBP1 EVI2A CALM2 COPB1 RBMX DEAF1 TIMM23 SKP1 SPCS2 IFIT2 PSMB5 RAB8B ISG20 GLIPR1 PTPN22 PTPRC CCR4 IL2
RSL1D1 EIF3I SNU13 PSMB8 LRIG1 RGS2 NRBF2 HNRNPA2B1 RPLP0 STRAP SGK1 RPL28 RNF19A NAMPT POMP ZNF331 NFKB1 ZNF410 TNFSF8 CSDE1 SNRPD2 NEDD9 SKIL POLR2C RPS19
TRBC2 RPL37A DUSP10 DERL2 PPP1CB SUB1 PPP2R5C MYL12B S1PR1 ZNF267 SET BTF3 GHITM TANK ARF1 YWHAE RPL38 IST1 FAU HSPE1 PISD SLFN5 CCL20 TFIP11 MAGED2
C9orf78 SELENOK RPS17 YPEL5 RPS16 PPP1R11 IFNG COX7A2 SLA CD40LG PPP1R16B MYC SC5D SEC13 PSMB6 RPS21 RSL24D1 SRP72 GNL3 NSFL1C IFI16 CYTIP NOLC1 PABPC1 MAPRE2
PAIP2 GK COPA DNAJC8 HINT1 RPS23 GCNA ELL2 MTRNR2L12 ENO1 LAPTM5 RPL14 TPT1 C6orf62 SETD2 VMP1 SGPL1 BACH2 CCL4 BRD8 GABARAPL1 RPS11 PLEKHB2 IL2RA CIAO2B
ABT1 CD69 MSN IL10 POLR1C EIF6 PSMD7 ARHGDIB ACTR3 BTG1 RPL30 HLA-A ARPP19 NDUFB2 CREM PGK1 TRAT1 BNIP3L GPN1 BUD31 XRCC6 GLUL STIP1 SAP30BP TIGIT
SAT1 MRPL32 SOD1 SYPL1 PSMC4 TLK1 CAPZA2 KPNA2 FTH1 YWHAZ SDHD RAE1 AEN RPS3 LYST LUZP1 MRPL10 CCT5 ELOVL5 TOR1AIP1 CSNK2A2 ZNF207 TMBIM6 HNRNPC LSM12
RPL37 FOXP1 ABI1 EGR1 EIF2S1 TMA7 SF3B6 H3-3B SEC62 RPL17 TMSB4X RPL24 ALOX5AP EIF4G2 WSB1 CYCS RNF7 COX7B SLC25A5 YIPF5 NACA RASSF5 ZEB1 ATP6V0D1 ARID5B
ICOS SAMSN1 TLE3 COX4I1 NPM1 ARCN1 GPR65 SELENOT RPL23A RPL36A PPIL4 RPL4 MAPRE1 RPL27 ANXA2 FAS RPS4X JMJD1C MT2A DDX24 EZR RPS18 DAZAP2

Down-regulated or lower (498):
AAK1, AC010970, ACAP1, ACIN1, ACTB, ACTG1, ADA2, ADAM19, ADD3, AGO3, AHCTF1, AHNAK, AKAP13, AKAP9, AKNA, AL078584, ANAPC5, ANKFY1, ANKHD1, ANKRD11, ANKRD17, ANKRD36, ANKRD36B, ANKRD36C, ANKRD44,
ANKZF1, ANXA6, AP000769, AP1G2, APEX1, APOBEC3C, APRT, ARHGAP1, ARHGAP15, ARHGAP25, ARID1A, ARID4A, ARIH1, ARIH2, ARL4C, ARL6IP5, ARRDC3, ASH1L, ATF6B, ATM, ATP2B4, ATP5MC2, ATRX, ATXN3, ATXN7,
BAZ2A, BBS2, BBX, BCAP31, BCLAF1, BIN2, BIRC6, BPTF, BRD2, BTG2, BTN3A1, BTN3A2, C16orf54, C1orf162, CA5B, CALCOCO2, CALM1, CAPZB, CASP1, CASP4, CASP8AP2, CCAR1, CCDC66, CCDC88C, CCND3,
CCNL1, CD27, CD37, CD3E, CD3G, CD4, CD47, CD52, CD84, CDC25B, CDC42SE1, CDK5RAP3, CELF2, CFL1, CHD1, CHD4, CHD9, CHMP1B, CHURC1, CNDP2, CNN2, CNTRL, COG4, CORO1A, CORO7,
CTSC, CTSW, CUTA, CXCR4, CYFIP2, CYTH4, DCAF8, DDX17, DDX3X, DDX3Y, DDX5, DGKA, DGLUCY, DIAPH1, DNAJA1, DNAJB14, DOCK2, DOCK8, DUSP1, DYNC1H1, ECH1, EEF1B2, EEF1D, EEF1G, EIF3A,
EIF4A1, EIF4A2, ELMO1, ERP29, ESD, ESYT1, ETS1, EVL, EXOC7, FAM228B, FERMT3, FGD3, FKBP5, FOS, FOSB, FRK, FTL, FTO, FUS, FXYD5, FYB1, GABBR1, GABPB2, GADD45B, GALT,
GBP5, GIGYF2, GIMAP2, GIMAP4, GIMAP5, GIMAP7, GLG1, GLRX, GMFG, GMPR2, GNAS, GOLGA4, GOLGA8A, GOLGA8B, GPSM3, GSTK1, H4C3, HCLS1, HDAC1, HELZ, HERPUD1, HINFP, HLA-C, HLA-E, HMGB2,
HMGN3, HNRNPA1, HNRNPH1, HNRNPU, ICAM2, ID2, IFITM1, IFITM2, IFRD1, IKZF1, IKZF3, IL10RA, IL11RA, IL16, IL32, IL7R, INPP4B, INPP5D, INTS6, INTU, IQCN, IRF1, ITGA4, ITGAL, ITGB2,
ITGB7, JAK3, KANSL3, KDM5D, KIAA1328, KLF12, KLF6, KLF7, KLRB1, KMT2A, KMT2C, KMT2E, LAMTOR4, LAT, LCK, LCP1, LCP2, LDHB, LEF1, LETMD1, LONP2, LPP, LRBA, LRP10, LSP1,
LUC7L3, MACF1, MAP4, MAP4K1, MAST3, MAVS, MDM4, MDN1, MFNG, MGAT4A, MIPOL1, MLLT6, MLXIP, MMS19, MORC2, MPHOSPH8, MRNIP, MRPS5, MT-ATP6, MT-CO1, MT-CO2, MT-CO3, MT-CYB, MT-ND2, MT-ND4,
MT-ND4L, MT-ND5, MYCBP2, MYH9, MYL12A, MYLIP, MYO18A, MYO1F, N4BP2L2, NADSYN1, NASP, NBAS, NBPF19, NBPF8, NBPF9, NCKAP1L, NCOR1, NDUFS2, NEDD8, NEMF, NFATC3, NFKBIA, NIPAL3, NKTR, NLRC5,
NLRP1, NOL4L, NOPCHAP1, NPIPB3, NPIPB4, NPIPB5, NPRL2, NR4A2, NUP188, NUP210, NUP214, NXF1, ODF2L, OGA, OGT, OXNAD1, PAFAH1B1, PAG1, PAN2, PARP15, PARP4, PATJ, PBRM1, PCNX1, PCNX2,
PCSK7, PDE7A, PER1, PHC3, PIAS1, PIK3CD, PIK3IP1, PIK3R5, PILRB, PIP4K2A, PLP2, PNISR, POLR2A, POLR2J3, PPP1R12A, PPP1R15A, PPP1R15B, PPP6R3, PRDM2, PRDX2, PRKCB, PRKY, PRMT2, PRPF39, PRPF8,
PRRC2C, PSIP1, PSMB10, PSMB9, PSME1, PSME2, PSME3IP1, PTK2B, PTPN4, PTPN6, PUM2, QARS, R3HDM2, RAC2, RACK1, RAD54L2, RBBP6, RBL2, RBM25, RBM33, RBM39, RBM6, RESF1, RGS1, RGS16,
RIPOR2, RNASET2, RNF213, RNF216, RP11-124L9, RP11-16E23, RP11-217O12, RP11-231C14, RP11-693N9, RP11-95M15, RPAP2, RPL13A, RPL5, RPL6, RPL7, RPL7A, RPL8, RPS15, RPS3A, RPS4Y1, RPSA, RSRP1, S100A4, S100A6, SAMHD1,
SBNO1, SCAPER, SCML4, SDCCAG8, SEC31B, SELL, SEMA4D, SENP7, SERINC5, SF3B1, SFI1, SH3BGRL, SH3BGRL3, SH3BP5, SH3KBP1, SIN3A, SIRPG, SLC25A6, SLC2A3, SLC38A2, SLC44A2, SLC6A6, SLC7A6, SLFN12L, SMAD2,
SMARCA2, SMC1A, SMG1, SNHG32, SNRNP200, SNRPN, SOD2, SORL1, SP100, SP110, SP140L, SPG7, SPTAN1, SRSF11, SRSF2, SRSF3, SRSF5, SRSF7, ST3GAL1, ST6GAL1, STAG3L3, STAT2, STAT6, STK10, STX16,
SUGP2, SULT1A1, SYNE1, SYNE2, SYNRG, TAGAP, TAOK3, TBC1D4, TBC1D5, TBL1XR1, TC2N, TCF7, TESPA1, TFRC, TGOLN2, THOC2, TMBIM4, TMC8, TMEM63A, TMSB10, TNFAIP3, TNRC6B, TOB1, TOB2, TOP2B,
TPP2, TPR, TRABD2A, TRAC, TRAF3IP3, TRIM22, TRIM39, TRPV2, TSC1, TSC22D3, TSPAN14, TTC17, TTC19, TTC3, TTC39B, TTC39C, TTN, TUBA1A, TXK, TXLNGY, TXNIP, UBA7, UBE2L6, UCP2, USP24,
USP34, USP9Y, UTRN, VAMP8, VPS13B, VPS13C, VPS28, WNK1, XAF1, XPC, XPO6, XRN1, ZBTB20, ZBTB25, ZBTB40, ZC3HAV1, ZFAND5, ZFP36, ZFP36L2, ZMAT1, ZMYND8, ZNF638, ZNF75A

Gene set: Multiple Sclerosis T Cells GSE66763
Study: GSE66763
